Set: GSE155973 Wt-MacrophTSP1KO LFDiet Mm Liver
Species: Homo sapiens
Database: Enrichr library Diabetes Perturbations GEO 2022
Study: GSE155973
Set type: genes differentially expressed in disease samples or models against controls
Resource: https://appyters.maayanlab.cloud/#/Gene_Expression_T2D_Signatures

Down-regulated or lower (182):
NRL, TSLP, ANXA2, SPINK4, ZFP57, FOXD2, EOMES, KRT26, CHAC1, CCL22, STPG1, EMID1, SLC5A9, SPTLC3, MAB21L3, LRRC14B, GDF3, AK5, ASPN, FAM110B, CLDN10, SAA2, PPP1R3A, GAL3ST2, WNT11,
PLEK2, NECAB3, TNFSF9, KLHL4, DNAH2, IL17D, SLAMF1, THEMIS, CDH19, TRIM10, OSBPL3, SMCP, LIMCH1, PDLIM3, ADRA1D, CES5A, DUOX2, FHDC1, KNTC1, CLSTN2, TRPS1, SCN7A, UBASH3A, CD8A, DGKG,
SPAG5, PRF1, CCR3, CBR3, VNN1, HCAR2, CISH, ANKRD37, ST6GALNAC1, TIMP1, FLRT3, HR, ABCC3, APOBEC2, B3GALT5, APLN, ARC, B3GALT4, CDC6, GRIA4, REG4, SEMA5B, RHPN1, RGS17, CAV3,
CIDEA, CFD, DUOXA2, PRR11, PKP1, CD40LG, PTPRR, LY6K, SPACA9, SLC4A1, TMEM151A, KIF7, LOX, AMN, UBD, LCN2, GOT1L1, ILDR2, ORAI2, ADRA2A, NUDT11, DMBT1, SACK1D, CIDEC, GYPA,
SLC26A4, ADGRV1, CASQ1, SKA1, MPPED1, PPM1N, CLSTN3, RSPH4A, RYR3, HECTD2, REC114, SACK1E, MCTP1, MPPED2, ANGPTL1, LDB3, MAS1, HAO2, VGLL3, GALNT16, TRAF3IP3, BFSP1, EDA2R, NOS2, PCDHB11,
SIX2, HEPACAM2, GSTA1, GRIK4, ARL11, SLC16A5, KBTBD11, CABP4, PVRIG, USP13, SHISA4, GPRC5B, CD27, CTNND2, OTOG, HDX, RBM24, PLIN4, DRAXIN, PCDHGB4, PBK, FMR1NB, SPRR1A, ANO2, UNC5CL,
GDF15, MTUS2, F13A1, MOGAT1, ALOX15, TPM2, CD36, TMPRSS9, IL12RB2, BRSK1, MYOM2, LRTM2, AOC3, NPNT, DLGAP5, GLT8D2, CSPG4, NPTX2, ST8SIA2, CDC25C, PRKD1, KCTD14, FBLN1, RAB44, ISM1,
AFF3, OAS3, LGALS1, TNF, ZFP92, TUBB2B, GNAI1
